# Effect Ankrd31 Deficiency Testicular GSE119410 1

Organism: Mus musculus
Source: Enrichr library RNAseq Automatic GEO Signatures Mouse
Set type: genes differentially expressed between conditions of a GEO RNA-seq study

Up-regulated or higher (250):
Ccrl2, Slc13a3, Gm29216, Gm6526, Prrg4, Pla2g1b, Rbmx2, Rnf115, Prr15, 1700013H16Rik, mt-Nd2, Frg1, Mtmr1, Gm6158, mt-Atp6, Zc3h15, Gm42927, Gnai1, Epn3, Rab43, Zfp976, Cd72, Pramex2, Serhl, Bex4,
Tafa2, Gadd45b, Deptor, Xlr4e-ps, Gm45038, RP24-364D22.5, E030030I06Rik, Mei4, Sgk1, Abca6, Il17ra, mt-Co1, GM28048, GM21897, Vsig1, Jcad, GM43337, Tlr4, Dnajc12, Rps12-ps9, Scara3, Rab11fip1, Samd8, Lars2, Trim30b,
Gabarapl1, Tfeb, Corin, Zfp708, Ctbs, Ntn4, Tmem255a, Rnf138, Ccdc69, Rhpn2, Rpl39-ps1, Scn3a, Peg10, Nr4a1, Pde4d, Tent5d, Arid4b, Bnc1, Mymx, Gapdhrt, Magea14, Fam227b, Rpl10a-ps1, Gbp5, Rpl15-ps3,
Ctsf, Myzap, Mpeg1, Gm9797, Slamf9, Il1rl2, Llph-ps2, Gm10108, Hmgn2-ps1, Ccl19-ps4, Klf9, Akr1b8, Sorl1, Il1r1, Gm45062, mt-Cytb, Atxn1, Rbmyf7, Mtrnr2l7, Mcf2, Arap2, Lrrc57, Gm10778, Junb, Nppc,
Prelp, Creb3, Zfp536, Hells, Hbegf, Slc30a4, Ltbp1, Zfy1, Sytl3, Gm7061, Vmn2r55, Lgmn, 1700025G04Rik, Ppp1r15a, BC022960, Gm13988, Gm10439, Gvin2, Napepld, Gprasp2, Asb7, Atl2, Pard6a, Orc1, Slc26a2,
Alms1-ps2, Supt20-ps, Ppt1, Pgap2, Mageb18, Ct47, Creb5, mt-Nd6, Ppp2r5a, Gm2223, Dnm3, mt-Nd5, Hmgn5, Tox2, Pag1, Gm43540, Ifit3, Baz1a, Rnf217, Gm6207, 4933407L21Rik, Top1, Inpp5b, Efcab9, mt-Nd1,
Efcab5, Iigp1, Gm3558, mt-Nd4, mt-Nd4l, Prph2, Zrsr2-ps1, Selenos, Pcdhgb8, Cd302, Mylip, GM10718, Tiparp, Pramel3c, Fbxl13, Slc25a30, Timp2, Sun2, Xlr, Mcee, Zbtb9, Cd53, Hoxd13, Gpm6b, Dcaf8l,
Gm18393, Mycbp, Sh3gl3, Ptgr1, Htatsf1, Cd200r1, Epb41l3, Gm44503, mt-Co3, Rhox2d, Gm13136, Kat2b, Gm5786, Riok3, Cyp1a2, Fhip1a, Gm13340, Nudt6, Zfy2, Tmem38b, Nmd3, Gm7353, Sult1a1, Mxi1, Desi1,
Nopchap1, Trp73, Slc68a2, Rbl2, Cmtm6, Gm15093, Rhox3a2, Tmed2b, 4933427I04Rik, Magea6, Nfatc2, Kcnj14, Rasd1, Ccnb3, 3830403N18Rik, Or2y7, N4bp2l1, Fsip2l, Magea5, Magea2, Ptges3-ps, Cst12, Gm13328, L3mbtl4, Pip5k1b,
Cebpd, Gm10297, Elmo1, Dio2, Ccdc90b, B4galt6, Gm42791, Dbndd1, Hfe, Caps2, Btg2, Gm10705, Rgs2, Limch1, Gm4911, Tbc1d15, Tmem41a, Pigg, Nap1l5, Mtm1, C2cd4c, mt-Co2, Gm14057, Cdk19, Gm44126

Down-regulated or lower (250):
3110082J24Rik, 5730409E04Rik, 9230104M06Rik, A630001G21Rik, Abcc3, Abhd14a, AC152063.15, Acsm3, Actg-ps1, Adamts16, Adamts19, Adamts7, Adgre5, Ajap1, Aldh18a1, Amph, Angpt2, Ankrd31, Ankrd63, Anxa11, Hap1, Arhgef16, Astn2, B3gat1, B3gnt2,
Bambi, Bmp1, Bmp5, Ca11, Cacna2d2, Capn1, Carm1, Cbln2, Cd3g, Cdc50c, Cdk2ap1rt, Chst2, Chst7, Clstn3, Col16a1, Col27a1, Col6a2, Col7a1, Copz2, Coxfa4l3, Ctf1, Cyp4f14, Dcdc2a, Dhcr24, Dlgap3,
Dnah1, Dnajc6, Drc2, Dscaml1, Emilin1, Eps8l1, Fam171a2, Fbln7, Fbxw17, Foxa1, Foxf1, Fzd2, Gabrb2, Gal3st3, Gimap9, Gk, Glcci1, Gli1, Glt28d2, Gm10233, Gm10476, Gm11847, Gm12161, Gm12416, Gm12669,
Gm14388, Gm14391, Gm15427, Gm19426, Gm20422, Gm20449, Gm20521, Gm20657, Gm20900, Gm28362, Gm28557, Gm2974, Gm3436, Gm4366, Gm4767, Gm5124, Gm5884, Gm6560, Gm6750, Gm7206, Gm7862, Gm8116, GM9747, Gm9806, Gpd2,
Grin3b, Gvin1, H2-DMb1, H2ax, Heyl, Hic1, Hmgb1-ps3, Hnrnpa0, Hoxb8, Hoxc9, Hoxd3, Hs3st3a1, Hsd17b3, Hsd3b7, Igfn1, Ighmbp2, Il4i1, Inhba, Insig1, Islr, Itga2, Jph4, Kank4, Kcnb2, Mafa,
Lbhd2, Lbx2, Ldlr, Lemd1, Lgals7, Lhx4, Lhx8, Lif, Lrrn2, Lrrn3, Mageb1, Marchf10, Mblac1, Mcf2l, Mest, Mmel1, Mmp15, Mvk, Myh3, Myo15b, Myzap, Naprt, Ndp, Ndst4, Ndufa7,
Nfam1, Myc, Nr0b2, Nrxn2, Oaz3, Or2ak4, Pard3, Pcdhga5, Pcdhgb5, Pcsk5, Pcsk9, Pcyt2, Pet117, Pgr, Pianp, Pigq, Pimreg, Pla2g10, Plbd1, Plcd4, Plp2, Pou2af3, Ppp1r3a, Preb, Prob1,
Ptch1, Ptch2, Ptprs, Rapgef1, Rasgrp2, Rbm14, Rbms3, Rbx1-ps, Repin1, Rgn, Rhbdl1, Rhoh, Ripor2, Rpl27, Rps12, Rtn4rl1, Rtn4rl2, Rufy4, Samd9l, Sapcd1, Scarf2, Sh3tc1, Sh3yl1, Shisa5, Slc24a5,
Slc2a10, Slc39a2, Slc49a3, Smpd5, Sox17, Spata21, Spink4, Sptbn5, Sqle, St6galnac4, Stard5, Stc1, Stx2, Sugct, Svs5, Sybu, Tbx2, Tbx3, Tlr6, Tmem176a, Tmem238, Tmem256, Tmem98, Tmtc4, Trib2,
Tril, Trpm6, Twist1, Tyr, Uba52rt, Vash1, Vcan, Vdac3-ps1, Was, Xlr3b, Zbtb22, Zdhhc8, Zfp1003, Zfp385c, Zfp513, Zfp595, Zfp600, Zfp647, Zfp781a, Zfp783, Zfp799, Zfp827, Zfp9, Zfp986, Zkscan6

Study: GSE119410
